Organism: Homo sapiens
Source: Harmonizome dataset CM4AI KOLF21J CRISPRi Gene Perturbation Atlas
Set type: gene perturbation
Association: gene-gene perturbation associations by differential expression of gene A following perturbation of gene B
Measurement: gene expression by RNA-seq

Increased expression (243):
SAPCD1, HNF4A, DPRX, HBZ, POU2F3, PKD2L1, PRTN3, DNAJB13, CD53, SLC2A9, PLA2G2C, FOXP3, NACA2, THSD8, GAD1, MAP3K7CL, MAJIN, HAS1, PCDH20, S100B, PIK3R6, DAPP1, WT1, LRRC56, MUC5B,
GJA10, ZBTB42, SGPP2, SLC46A3, SPAM1, ERV3-1, PON1, SERPINE3, OLAH, OR2B6, ABHD16B, CCNB3, PAX9, CSMD3, DOCK3, B3GNT8, KCNMB1, VSTM2A, SLC37A2, TRPC5OS, PTGS1, CPLX1, SPHK1, MPP4, PRR29,
ADAT3, MEIKIN, SHCBP1L, TCAF2, SLC39A5, C11orf87, STRA8, RGL4, PTGER4, LCN15, KCNE4, ACVRL1, HES2, CIMIP2B, DUSP9, FMO2, FOXN4, PDF, SMLR1, IQCF1, CSAG3, PLEK2, SAMD15, VN1R2, GPR35,
AANAT, C20orf204, UBE2L5, TMEM225B, DNAI7, VEGFD, DEPP1, GUCY1A1, KY, RAG1, SERBP1, ATP2B3, CLDN22, CPNE5, CYP26C1, HBA2, ARHGDIB, OR5P3, LY86, CSRP3, CHADL, ASB15, ELAVL4, SLFN14, PRB2,
SPDYC, LSP1, MIP, TPTE, IL4, NPNT, CBLN3, MEOX1, PRB4, DUXB, EBF4, SULT2A1, NPBWR1, EMP1, FAM209B, RSPH10B, TEKT1, CHI3L2, TIPE2, CNGB3, EGR2, CALHM1, OLFML1, MCCD1, MYF6,
KCNK3, OR56A3, GPR12, DQX1, KLHL6, S100A14, QNG1, CAMK2A, ZFP90, C20orf144, HMGB4, NYX, LGALS14, POU4F1, PCDHAC1, AOC2, MGP, TTC22, TMEM255A, FOXN1, CSDC2, BCL2L15, IGF2, LIPJ, LRRC15,
HLA-DQA1, HERC6, TRHR, PDCD1LG2, PRSS33, NT5C1B, ATP10B, GOLGA8N, NR4A3, ANGPTL6, SLX1B, ENHO, TMPRSS12, ATP6V0D2, CIB3, MAPK8IP2, CD8A, CDC14C, CD80, AHSG, SOX30, TSPEAR, ERAP2, RNASE9, RNASE6,
FAM81B, SPDEF, CD226, ASCL5, TMEM88, GH2, FGF17, SLC7A4, TECRL, LRRC32, GABRD, C17orf107, CYBB, FZD1, ALOX5AP, PCDHGB4, PCDHGB7, RBM34, GPRASP1, CX3CL1, CLDN10, PRH1, UBE4A, CSMD1, GRAMD1C,
PLSCR3, COL4A4, DAPK1, LRRC4B, RUSC2, PFDN5, NUDT19, IFI16, MRPL57, DENND6B, TLR2, TNNI1, ITIH4, TTK, DNAI1, H3C14, OPTN, PIGV, CAT, EIF4A1, KIF21B, EYA2, CCN1, H2BC21, BUB1,
SFPQ, NPHP4, NLRC5, ADGRG6, TMSB4X, SESTD1, ALG6, CDCA2, TUG1, SMIM29, PPIL3, PMVK, MCL1, PIP4P2, TC2N, ARHGAP4, THAP4, NR2C2

Decreased expression (90):
MBP ZNF841 SOX21 PWWP3B SH3RF2 POU2AF3 GBA1 TMEM233 ZNF597 STARD5 COL19A1 TRAM1L1 KCNK10 C1orf146 NLRP1 NUDT17 ICAM5 CYGB CCDC38 RORC GNG8 PLEKHD1 SPEF1 FBXO43 TF
BHLHA15 GPR146 EPHA8 CCDC121 ASIC4 SPATC1 ENKUR STX19 KAT14 ZC3H7B MYCBP RPP14 NDST3 TOR4A PADI2 SDF2L1 JHY FAM227B LOXL1 PPTC7 KCNJ14 ZC2HC1A RUSF1 PIH1D1 VEGFB
STK40 PPP6R1 ZIC5 MGAT5B DIP2B MRPS23 MTRES1 ZNF888 CLDN7 CUL1 PLK5 NBPF10 ALDH6A1 SLC3A1 DDHD2 ANKS1B ZNF181 CYP46A1 USP40 RABL2B ZNF107 ZNF644 TMEM126A ADGRA2 RGS20
AKAP9 ZNF610 CYP3A5 TENM4 PKMYT1 UBFD1 ZNF628 SAP130 RETREG3 UBA3 GRB2 MRPL9 RING1 WDR75 TTC21A

Set: NOTCH1
notch 1. This gene encodes a member of the Notch family. Members of this Type 1 transmembrane protein family share structural characteristics including an extracellular domain consisting of multiple epidermal growth factor-like (EGF) repeats, and an intracellular domain consisting of multiple, different domain types. Notch family members play a role in a variety of developmental processes by controlling cell fate decisions. The Notch signaling network is an evolutionarily conserved intercellular signaling pathway which regulates interactions between physically adjacent cells. In Drosophilia, notch interaction with its cell-bound ligands (delta, serrate) establishes an intercellular signaling pathway that plays a key role in development. Homologues of the notch-ligands have also been identified in human, but precise interactions between these ligands and the human notch homologues remain to be determined. This protein is cleaved in the trans-Golgi network, and presented on the cell surface as a heterodimer. This protein functions as a receptor for membrane bound ligands, and may play multiple roles during development. [provided by RefSeq, Jul 2008] (NCBI Entrez Gene Database, 4851)
